Organism: Homo sapiens
Source: Enrichr library LINCS L1000 Chem Pert
Set type: genes differentially expressed after treatment with a drug or compound
Resource: https://clue.io/

Up-regulated or higher (53):
ADCY9 ADRA1A AKTIP ANAPC5 ASPN BIRC5 BMAL1 CACNA1G CD163 CTRB2 CTSE CYP2A7P1 ETF1 FBLN2 FOXG1 GNG5 GOSR1 IDH1 IDH2 IFT122 IFT81 IGF2R IGFALS IL16 IQSEC3
ITGA4 ITSN1 KCNK7 KIAA0509 LHCGR MEAK7 MOG MTMR7 MYO1F NPR1 NRTN OR10J1 P2RY13 PPP1CA PRL PRNP PRX PTMA RPL18 RREB1 SERPINB13 SOX11 SPATA6 SPINK2 TAPBPL
TBC1D1 TCP10L3 TJAP1

Down-regulated or lower (35):
AAK1, ABCF2, ABCF3, ACO2, ADAM18, ANO10, BAHD1, BCAT1, BCKDK, BCL10, BIRC2, C11orf71, CD58, CHD5, CRYZ, DCAF11, DFFB, DHRS12, DYNLL1, GMDS, GP2, GPR65, GTF2H3, HCN2, KCNK10,
MYDGF, NALF2, NTRK2, PIGB, RPP38, SGF29, SLC5A6, ZNF813, ZNF83, ZNF91

Set: CPC017 A549 24H-sb 431542-10.0
